# PRDM11 U2932 knockdown GSE56235

Organism: Homo sapiens
Source: Enrichr library RNA-Seq Disease Gene and Drug Signatures from GEO
Set type: genes differentially expressed between conditions of a GEO RNA-seq study
Resource: http://www.ncbi.nlm.nih.gov/geo/

Up-regulated or higher (495):
AC013461, ACADM, ACTL6A, ACTR2, ADD1, ADRM1, AK4, ALDH5A1, AMOTL1, ANKRD17, ANKRD40, ANP32A, ANP32E, ANXA11, ANXA5, AP1G1, AP2A2, AP3B1, AQR, ARCN1, ARHGDIA, ARHGEF1, ARHGEF12, ARPC3, ARPP19,
ASPM, ASXL2, ATG2B, ATP13A3, ATP2A3, ATP6V1A, ATRX, B4GALT1, B4GALT3, B4GALT5, B4GALT6, BAG6, BCL2, BCL2L11, BCLAF1, BICD2, BIK, BIRC6, BLTP3A, BRD2, BRI3BP, BTG2, BUB1B, BZW1, CADM1,
CAPRIN1, CARHSP1, CARMIL1, CASP2, CBFA2T3, CBX5, CCDC69, CCL4L2, CD27, CD38, CD79B, CD83, CDC25A, CDH2, CELSR1, CENPF, CGGBP1, CHAMP1, CHMP2B, CKAP2, CLINT1, CLTC, CNOT1, CNR1, COX7C,
CPEB4, CPNE5, CPSF2, CPSF3, CSDE1, CSF2RB, CSGALNACT2, CTPS2, CXCR4, CYTH1, DCAF16, DCP2, DDX6, DENND4A, DHFR, DHX15, DIDO1, DNAJC3, DOCK8, DOT1L, DPYSL2, DST, DUSP2, DUSP22, E2F2,
ECE1, EGR1, EHD1, EIF4A2, EIF4A3, EIF4G1, EIF5A, ELF1, ENSA, EP300, EP400, EPN1, ERI1, ETS1, FAM111B, FAM168B, FANCI, FBXO45, FCRLA, FEN1, FER, FGF23, FKBP5, FLNA, FOXN3,
FOXP1, FRYL, FTL, FYTTD1, G3BP1, G3BP2, GALNT2, GFPT1, GMDS, GNPTAB, GOLIM4, GOLPH3L, GPATCH8, GPER1, GPM6A, GSE1, GTF2A1, H3-3A, H3-3B, HBEGF, HDAC9, HELZ, HERPUD1, HIPK1, HMOX1,
HNRNPA3, HNRNPF, HNRNPK, HNRNPR, HNRNPUL1, HNRNPUL2, HSP90AA1, HSPA1A, HSPA1B, HSPA6, HTT, HUWE1, ID2, IER3IP1, IFNLR1, IGF2BP3, IGF2R, IGHM, IGHV4-39, IGHV4-61, IGKC, IGKV3-20, IGKV3-7, IGLL5, IKZF1,
IKZF3, IL4R, IQGAP1, IQSEC1, IRF4, IRF8, ITGAL, ITPKB, ITPR2, JADE2, JCHAIN, KANK1, KAT6A, KCNN3, KDM3B, KDSR, KHSRP, KIAA0040, KIDINS220, KIF5B, KLHL6, KNL1, LAPTM5, LBR, LEF1,
LMAN1, LOXL2, LPAR4, LPP, LPXN, LRCH3, LRIG1, LRRK1, LSP1, LTA, MALT1, MAPK1, MAPK1IP1L, MAPK6, MAPRE1, MBNL1, MBNL3, MCL1, MCM4, MCM5, MDC1, MDFIC, MED1, MED12L, MED13,
MED13L, MED15, MEF2C, MFHAS1, MGLL, MOB1A, MRFAP1, MRPS21, MS4A1, MSH2, MSH6, MSI2, MT-ATP6, MT-CO2, MT-CO3, MT-CYB, MT-ND1, MT-ND2, MT-ND3, MT-ND4, MT-ND4L, MT-ND5, MT-ND6, MTA2, MTATP6P1,
MTND2P28, MTPN, MTRNR2L1, MTRNR2L10, MTRNR2L12, MTRNR2L6, MTRNR2L8, MXD4, MYB, MYH11, MYO1E, MYO6, MYO9A, NAA50, NCAPD2, NCAPG, NCBP1, NCF1C, NECTIN1, NEDD4L, NFKBID, NGRN, NIN, NLRP11, NOP14,
NPEPPS, NSD3, NSG1, NUDT5, NUFIP2, NUMA1, NUP188, NUP210, NUP214, NUP50, NUP62, ODC1, OSBPL9, PAK2, PALM2AKAP2, PARP4, PBRM1, PCNT, PDAP1, PDCD4, PDE4DIP, PDPR, PDS5A, PDZRN3, PDZRN4,
PHC3, PHF19, PIAS2, PIEZO1, PIK3CA, PIK3CG, PIK3R3, PIM1, PLCL2, PLEK, PMAIP1, POLDIP3, POLR2A, POLR3C, POU2AF1, PPP1R15A, PPP1R16B, PPP1R2, PPP2CA, PPP2R5C, PPP3R1, PPP4R3B, PPP6R1, PPP6R3, PRC1,
PRDM15, PRDM2, PRKAR2B, PRKCA, PRKD3, PRKDC, PRPF3, PRPF38A, PRPF8, PRRC2A, PSG2, PSMB2, PTBP1, PTPN11, PUM2, PVRIG, PYGB, QPCT, RAB10, RAB11FIP1, RABL6, RAC2, RAD23B, RANBP2, RANBP3,
RAPGEF1, RASA3, RAVER1, RBM14, RBM22, RBM33, RBM8A, REC8, REL, RELCH, RFC1, RFTN1, RFWD3, RFX5, RGS1, RGS2, RHOH, RMND5A, RNF115, RNF19A, RNF26, RNF40, RPRD2, RPS6KA2, RRM1,
RRM2, RRM2B, RUBCN, RUBCNL, RUMY3, RUNX1, SAE1, SEC14L1, SEC24A, SEC31A, SEC62, SEL1L3, SENP5, SERPINA9, SERTAD2, SESN3, SF3A1, SF3A2, SF3B1, SF3B4, SH3KBP1, SH3TC1, SINHCAFP3, SKA2, SLC1A4,
SLC20A1, SLC30A9, SLC3A2, SLU7, SMAD5, SMAP1, SMARCA2, SMC1A, SMCHD1, SMG5, SNRPA1, SNX29, SON, SORL1, SPCS3, SPEN, SPTBN1, SQSTM1, SRCAP, SRP14, SRP9, SRRM1, SRRM2, SS18, ST14,
STAG1, STAG2, STIM2, SULF2, SUMO2, SYAP1, SYNE2, SYNRG, TACC3, TAF4B, TARS2, TASOR2, TBC1D1, TBC1D5, TBL1XR1, TCERG1, TCF4, TCL1A, TEX261, TFDP2, TJP2, TMBIM6, TMEM131L, TMEM154, TMEM230,
TMPO, TNF, TNFRSF17, TNFRSF1B, TNS3, TOMM5, TRAF4, TRIM28, TUBG1, TULP3, TWF1, TXNL1, TXNRD1, U2AF2, U2SURP, UBALD2, UBAP2L, UBE2G1, UBE2J1, UBE3C, UBE4A, UBQLN1, UPF1, USP1, USP37,
USP9X, VAV3, VPS13B, VPS4B, WDR1, WDR7, WNT7B, YEATS2, YLPM1, YWHAQ, ZBTB7C, ZFP36, ZMAT3, ZNF207, ZNF385B, ZNF654, ZNF664, ZNF687, ZNF804A, ZPR1

Down-regulated or lower (497):
CLSTN1, PCBP1, NUCLEOLIN, NUGGC, ACLY, RPL39, IGKV3-11, SIAH2, XRCC6, FADS1, HSP90B1, RPS7, S1PR2, P4HB, LRRC75A, RPL21, BTF3, PTPN18, SET, CS, JUND, RPS28, LDHA, RPL23, PRMT1,
HSD17B12, ITGB1, CD79A, LCP1, ATP5F1A, CDCA7L, SWAP70, FBXW2, SNRPD2, SNRPB, FYN, RPS13, FAU, PEG10, RASGRP3, TMSB4X, PANK3, PTP4A2, GNA13, RPLP2, SREBF2, ATP5MC3, UBE2S, C1QBP, RPS3,
PAG1, METAP2, GRINA, RPL31, ACTG1, ATF4, EEF1G, IRAK1, ATP5F1C, RPS27, SRM, RPS24, COX6A1, PPA1, PKN1, MAP4K4, RPL11, UQCRC2, CIZ1, SYNGR2, RPL6, ERP29, ATP1A1, PAICS, MLEC,
SLC25A3, EIF4A1, NT5DC2, RPA1, RAB1B, RTN4, RNF19B, CSK, CNDP2, ALDOA, PGK1, HSPA4, RPL5, RUNX3, RPL28, EIF5, HSPA5, HYOU1, WARS1, CHCHD2, IPO7, CIC, DNMT1, AK2, RPSA,
CD74, SLC7A5, PPIB, PKM, GAPDH, HDGF, RPL7, DHCR7, TGFB1, RPL36A, PPP1CC, TUBA1C, GNAI2, RPN1, MARCKSL1, EEF1D, YWHAZ, RPL22, PPP1R9B, FOXK2, PLCG2, ACAT1, EML6, HLA-C, PA2G4,
MRPL4, FLII, CCT8, STAT5A, LSS, MID1IP1, CYP51A1, EIF3L, TPI1, TUBB, HDAC1, RPL26, RPS2P5, ZMIZ1, AKT2, RPS8, RPL23AP42, CFL1, IFI30, SPAG9, USP34, RPS6, RPS23, HK1, EIF1,
EIF3F, KPNB1, AC090498, VASP, CAPN1, WNK1, HINT1, RP11-231C14, PTPRC, ASNS, RPL32, COX6B1, RPS18, SRP72, RPL3, FDFT1, NAPSB, MKNK2, HSPA8, EIF3E, CYB5B, BUB3, HNRNPC, ARIH1, MAP4K1,
CD180, ANP32B, ITPR3, MSN, XPO1, CORO1A, SCD, YBX3, AHCY, RPL15, TMEM97, LARP1, FKBP4, CPNE3, GATM, ZNF395, GPI, RPS16, MTMR12, ACAT2, CANX, TUBA1A, ARHGAP30, VAT1, GIT1,
ARF1, FADS2, FKBP1A, MLF2, NOP53, ILF3, TKT, RPS14, POLR2B, RPS4X, RPL34, RNF10, CCT2, PSAP, RPS3A, CUL3, IGLL1, ENO1, SOD1, RPS4Y1, RPS5, CHP1, SF3B2, NAP1L1, RPL12,
RPL36, HSPH1, ARPC2, AP3M1, RPL13A, SSR3, TOMM70, MIF, KAT6B, SLC16A1, RPLP1, SLC25A6, TCF3, CTSH, RPL4, RPL23A, HSPD1, PARP1, SNN, NACA, SQLE, PABPC4, MAP7D1, RSL1D1, SERPINB9,
SYMPK, IMPDH2, ACO2, YARS1, RPL13, MAST2, RGS13, RPS11, RPL18, RPL38, RPL27A, RPL18A, STIP1, RPL8, ARPC1B, RPS10, CCT5, EEF1B2, UBA52, RBM3, KCNAB2, MTDH, AGO2, EIF3C, RPS20,
IDI1, FBL, RPS15, PITX1, RPS17, CCND3, LRPPRC, RPS12, STRBP, PDIA3, EIF3K, PHB2, CCT3, RPL19, FDPS, CCNI, GHITM, CCNG1, PRKCD, RPL27, SEC11C, UGCG, DHCR24, ADSL, MAGED1,
NME2, NDC1, STAT6, TUFM, EIF3B, E2F1, CD22, SFPQ, USP22, YBX1, HMGCR, JPT2, CNOT9, CALR, TUBA1B, FAM107B, TNIP1, GDI2, RPS25, ADAR, NCOA3, RPS15A, COX4I1, EIF5B, CLUH,
RPS21, PABPC1, KTN1, IRAG2, CARM1, OGDH, TRAP1, ARHGAP17, CHCHD10, RPS27A, EIF4B, LPCAT3, RAB11B, SSB, HLA-B, ZNF644, SH2B3, POU2F2, HNRNPDL, RPL35, PTMA, BAZ1A, MDH2, PCBP2, ATN1,
RPS29, SLC25A23, SREBF1, NBEAL2, NPM1, ATP5F1B, COPS6, SZRD1, TRAM2, PFN1, HSPA9, POLD2, SERF2, EIF4G2, BPNT1, LONP1, ABCF2, MYBL1, RPL7A, RPL24, SMC4, PPIA, HMGN1, POLR2D, AMFR,
CAPNS1, EEF2, RPL35A, YWHAG, MAT2A, EIF3I, RPL37A, EIF3H, CHD3, KCNK12, UBA1, UBE3A, ACTB, IMP4, RPL37, HLA-DRB1, PRRC2C, TNFRSF13C, PAX5, SLC25A5, GRK2, GSTP1, SIGLEC10, GNAS, MAZ,
HIF1A, IARS2, GARS1, PTPN6, RPS2, PRMT5, RPL17, PRKCSH, NUDT21, CRYBG1, ACTL8, PGD, CNN2, HNRNPH1, PDIA4, UBB, PTPRS, PTDSS1, INSIG1, MAT2B, RACK1, CHCHD3, LDHB, CD81, ACACA,
CAPZB, TMEM123, LDLR, ANXA6, CTDNEP1, SRPRA, RPL9P8, HMGA1, H2AX, RPL30, HSP90AB1, TTC3, TAGLN2, PGAM1, PLD4, TRAF7, KARS1, COTL1, MSMO1, RPL29, PABPN1, PALD1, SHMT2, PSIP1, RPL41,
CD37, MVD, CAP1, RPL10, CYFIP2, MYC, SEC24C, SND1, FMNL1, PEBP1, WEE1, GRSF1, RPL10A, RDH11, RPL14, OAZ1, PACS1, VDAC1, RPLP0, DDX39B, EIF3M, TPT1, YWHAB, GTF3A, IPO5,
DDX21, BPTF, RPS19, HNRNPA1, STAT5B, STAT3, GRHPR, NACC1, RPS9, QARS, TSLIG3A, ERGIC1, MAN2B1, PPP2R1A, SEMA4A, HMGCS1, RPS26, CDV3, TAPBP, PHF14, FASN, GSPT1

Study: GSE56235
